# LJP006 MCF7 3H-PF-562271-10

Organism: Homo sapiens
Source: Enrichr library LINCS L1000 Chem Pert
Set type: genes differentially expressed after treatment with a drug or compound
Resource: https://clue.io/

Up-regulated or higher (65):
ABLIM3, ADD3, ALDOC, AMT, ANXA5, AQP9, BNIP3L, CCL20, CD81, COL1A2, CTSV, CXCL8, CYB5A, CYP4F3, DAPK1, DDX17, DDX3Y, DHRS1, ECM1, EIF1AY, EIF5A, EMP1, GOLIM4, HAPLN1, HSD17B4,
IFI6, IFITM1, IFITM3, IGFBP2, IGFBP7, KDM5D, KHDRBS3, LEF1, MAGEA3, MAGEA6, NREP, OSBPL10, P4HA1, PAN2, PAPSS1, PDIA4, PFKM, PGK1, PIR, PLS3, RABAC1, RNASE4, RPS4Y1, S100A2, SEPTIN10,
SERPINE2, SGCB, SORD, SPG11, SRP54, STAT1, SYNE2, TGFBI, TMEM45A, TMEM47, TPGS2, TSPAN8, TTC3, UCHL1, WASF1

Down-regulated or lower (118):
NAA38, DUSP1, ZNF14, BAG3, GATA3, WTAP, BAG5, SLC30A1, PEG3, KAT6B, PER2, DPT, CXCL14, SYNJ2, RREB1, TLK2, MAFF, DUSP5, SPATA2, PPM1D, NCK1, GSPT2, ZNF217, OSR2, FZD7,
IER5, DNAJB1, JADE2, MERTK, XIST, KIF14, COL15A1, CDCA4, CLP1, DYRK2, DKK1, FASTKD5, STAT3, SCAF8, PPP1R3D, FLRT3, ARID4B, CYP1B1, PLPP3, SMAD3, TIPARP, PLAGL2, BTG2, TSPYL5, DNAJB9,
ARHGEF3, GATA2, CCNB2, LXN, NXN, TFAP2C, RRS1, NFIB, NRIP1, HIC2, SERTAD3, SLC61A1, NET1, CCNF, ZNHIT6, MFAP5, XBP1, NFIL3, DDX28, IER2, COIL, RIOX1, SMG8, TBP, EEIG1,
PNMA1, GREB1, TRPS1, CXCL12, SRC, SMAD1, DLD, GABPB1, SAMSN1, TSC22D2, INAVA, PTPRO, ZEB1, TGFBR3, ZFP36L2, YTHDF1, EIF5, DLK1, VAV3, PIK3R1, NR2F6, ZNF394, POLR1D, TFAP2A, CDC42EP4,
PRP4K, ADO, PPFIBP2, RPP38, MCL1, CITED2, JUNB, VWF, MGP, CDC25A, PDE4B, VEZF1, AURKA, CDKN1B, UMPS, CCNE1, TSKU, ESR1
